Set: CPC008 A375 6H-ncgc00182380-01-10.0
Species: Homo sapiens
Database: Enrichr library LINCS L1000 Chem Pert
Set type: genes differentially expressed after treatment with a drug or compound
Resource: https://clue.io/

Up-regulated or higher (40):
- AKT3 (AKT serine/threonine kinase 3)
- PMM2 (phosphomannomutase 2)
- TMEM258 (transmembrane protein 258)
- AGRN (agrin)
- CASKIN2 (CASK interacting protein 2)
- SYNGR3 (synaptogyrin 3)
- IGFBP1 (insulin like growth factor binding protein 1)
- TADA3 (transcriptional adaptor 3)
- RNF34 (ring finger protein 34)
- QKI (QKI, KH domain containing RNA binding)
- ANKRD12 (ankyrin repeat domain 12)
- CENPC (centromere protein C)
- CD81 (CD81 molecule)
- CDK10 (cyclin dependent kinase 10)
- KDM4C (lysine demethylase 4C)
- CDH4 (cadherin 4)
- CLN3 (CLN3 lysosomal/endosomal transmembrane protein, battenin)
- TMPRSS3 (transmembrane serine protease 3)
- ITGB5 (integrin subunit beta 5)
- BAX (BCL2 associated X, apoptosis regulator)
- SPP1 (secreted phosphoprotein 1)
- AAGAB (alpha and gamma adaptin binding protein)
- HSPH1 (heat shock protein family H (Hsp110) member 1)
- MELK (maternal embryonic leucine zipper kinase)
- ECEL1 (endothelin converting enzyme like 1)
- INVS (inversin)
- TRPM3 (transient receptor potential cation channel subfamily M member 3)
- XK (X-linked Kx blood group antigen, Kell and VPS13A binding protein)
- ANKRA2 (ankyrin repeat family A member 2)
- CALY (calcyon neuron specific vesicular protein)
- PTK2B (protein tyrosine kinase 2 beta)
- DTL (denticleless E3 ubiquitin protein ligase adapter)
- BRD3OS (BRD3 opposite strand)
- IDH2 (isocitrate dehydrogenase (NADP(+)) 2)
- AFF1 (ALF transcription elongation factor 1)
- IL17RC (interleukin 17 receptor C)
- AVEN (apoptosis and caspase activation inhibitor)
- ALDOB (aldolase, fructose-bisphosphate B)
- IL27RA (interleukin 27 receptor subunit alpha)
- EP300 (EP300 lysine acetyltransferase)

Down-regulated or lower (37):
CDKN2A, CTBP2, ACBD3, CPA2, ZWINT, PPIL2, ZNF821, LAMP5, C2, CA5BP1, ZNF862, F7, AOAH, HNRNPH2, APEH, PTPN21, GNRHR, ZWILCH, ZXDC, PLEKHH3, ATN1, CD3E, ATG12, GOSR1, H2BC8,
ASIC2, COX7C, ADAMTS7, ZXDB, LINC00574, AQP1, CCDC30, CARMIL1, IREB2, ALX3, ADGRL4, LINC01565
